Organism: Homo sapiens
Source: Harmonizome dataset NIBR DRUG-seq U2OS MoA Box Gene Expression Profiles
Set type: drug perturbation
Association: gene-drug perturbation associations by differential expression of gene following drug perturbation
Measurement: gene expression by RNA-seq

Increased expression (4):
HSPB1, NDUFS5, COPS6, APRT

Decreased expression (5):
NFKBIA, LRRC37B, RBPJ, MYL6, RPL11

Gene list: BF-94-GX05_0.01uM
Dose=0.01uM (Novartis)
